Organism: Homo sapiens
Source: Harmonizome dataset NIBR DRUG-seq U2OS MoA Box Gene Expression Profiles
Set type: drug perturbation
Association: gene-drug perturbation associations by differential expression of gene following drug perturbation
Measurement: gene expression by RNA-seq

Increased expression (60):
TIMM8B, RPL28, LOC112694756, EIF3H, UBC, RRM2, MEA1, NT5DC2, RPS11, DHX40, RPL31, UBE2C, MCM4, CDC20, NME1-NME2, TK1, GNAS, MRPL37, NAA38, CCT7, TMEM160, CST3, VIM, FBXW5, GRN,
PHPT1, PRAF2, CPA4, AURKAIP1, RPS5, NDUFA11, DHPS, TUBB4B, UCK2, TMEM147, SELENOM, MYL6, LAGE3, COX8A, POLR2L, AP2S1, KLHL11, C19orf81, MYDGF, BAG6, SF3B6, PLCD1, PPP1CA, IDH3G, MCM7,
C12orf57, MAPK12, ATP6V1F, PPP2R1A, TRMT11, LMF2, NPY1R, RPS9, LAS1L, P4HB

Decreased expression (74):
- CRYAB (crystallin alpha B)
- TPM1 (tropomyosin 1)
- CALB2 (calbindin 2)
- MYEOV (myeloma overexpressed)
- ACTG1 (actin gamma 1)
- TM4SF1 (transmembrane 4 L six family member 1)
- TGM2 (transglutaminase 2)
- RBP1 (retinol binding protein 1)
- OCIAD2 (OCIA domain containing 2)
- KIF5B (kinesin family member 5B)
- RFTN1 (raftlin, lipid raft linker 1)
- LAYN (layilin)
- AK5 (adenylate kinase 5)
- TUBA4A (tubulin alpha 4a)
- CXCL14 (C-X-C motif chemokine ligand 14)
- TRIP6 (thyroid hormone receptor interactor 6)
- MYRF (myelin regulatory factor)
- JPT1 (Jupiter microtubule associated homolog 1)
- MGLL (monoglyceride lipase)
- TNNI3 (troponin I3, cardiac type)
- PPP1R14B (protein phosphatase 1 regulatory inhibitor subunit 14B)
- RPL12 (ribosomal protein L12)
- COL1A1 (collagen type I alpha 1 chain)
- POTEF (POTE ankyrin domain family member F)
- CUTA (cutA divalent cation tolerance homolog)
- LMCD1 (LIM and cysteine rich domains 1)
- GPR176 (G protein-coupled receptor 176)
- WNT11 (Wnt family member 11)
- MMP2 (matrix metallopeptidase 2)
- CMSS1 (cms1 ribosomal small subunit homolog)
- CREB3L1 (cAMP responsive element binding protein 3 like 1)
- ARSI (arylsulfatase family member I)
- TTF2 (transcription termination factor 2)
- EDN2 (endothelin 2)
- S100A11 (S100 calcium binding protein A11)
- DYSF (dysferlin)
- SPARC (secreted protein acidic and cysteine rich)
- HENMT1 (HEN methyltransferase 1)
- FAM219B (family with sequence similarity 219 member B)
- PRR5 (proline rich 5)
- MRPL14 (mitochondrial ribosomal protein L14)
- CDK9 (cyclin dependent kinase 9)
- PTPRN (protein tyrosine phosphatase receptor type N)
- DEDD (death effector domain containing)
- CAV1 (caveolin 1)
- SYTL3 (synaptotagmin like 3)
- CCDC51 (coiled-coil domain containing 51)
- PCLO (piccolo presynaptic cytomatrix protein)
- TMSB4X (thymosin beta 4 X-linked)
- NRSN2 (neurensin 2)
- SERINC3 (serine incorporator 3)
- TIMM10 (translocase of inner mitochondrial membrane 10)
- MOB3B (MOB kinase activator 3B)
- HSF1 (heat shock transcription factor 1)
- HOMER3 (homer scaffold protein 3)
- MRRF (mitochondrial ribosome recycling factor)
- CHST6 (carbohydrate sulfotransferase 6)
- PCNX4 (pecanex 4)
- ADGRG1 (adhesion G protein-coupled receptor G1)
- SUN3 (Sad1 and UNC84 domain containing 3)
- RPS26 (ribosomal protein S26)
- NDUFAF2 (NADH:ubiquinone oxidoreductase complex assembly factor 2)
- C1QBP (complement C1q binding protein)
- SLC25A37 (solute carrier family 25 member 37)
- MTCH1 (mitochondrial carrier 1)
- UQCRFS1 (ubiquinol-cytochrome c reductase, Rieske iron-sulfur polypeptide 1)
- TNS3 (tensin 3)
- S100A6 (S100 calcium binding protein A6)
- UBFD1 (ubiquitin family domain containing 1)
- GSDME (gasdermin E)
- TOMM34 (translocase of outer mitochondrial membrane 34)
- TAGLN (transgelin)
- NUPR1 (nuclear protein 1, transcriptional regulator)
- GPR39 (G protein-coupled receptor 39)

Gene list: BB-10-PR06_1uM
Dose=1uM, (4r)-4-Methyl-6-[1-Methyl-3-(1-Methyl-1h-Pyrazol-4-Yl)-1h-Indazol-5-Yl]-1,3,4,5-Tetrahydro-2h-1,5-Benzodiazepin-2-One, dual CBP/EP300 inhibitor targeting CREBBP, EP300 (Novartis, 121271792)
Link: https://pubchem.ncbi.nlm.nih.gov/compound/121271792
